# LJP005 BT20 24H-BYL719-0.37

Organism: Homo sapiens
Source: Enrichr library LINCS L1000 Chem Pert
Set type: genes differentially expressed after treatment with a drug or compound
Resource: https://clue.io/

Up-regulated or higher (35):
ALDH1A1 ALDH1A3 ANPEP BASP1 BCL6 C6orf62 CCNG2 CDKN1C CFB COCH CXCL2 DNAJC12 EHF ERBB3 GSN HPGD INPP4B JCHAIN MARCHF6 MMP7 NEDD4L OSR2 PDCD4 PDGFD PECAM1
PLA2G2A PTGIS RAD23B SELENOP SMPDL3A SUSD6 THBS1 TNFSF10 TUBB2A UBL3

Down-regulated or lower (26):
- ANXA10 (annexin A10)
- CCND1 (cyclin D1)
- CCND2 (cyclin D2)
- CDC25A (cell division cycle 25A)
- COL4A3 (collagen type IV alpha 3 chain)
- CXCL13 (C-X-C motif chemokine ligand 13)
- EEF1A2 (eukaryotic translation elongation factor 1 alpha 2)
- G0S2 (G0/G1 switch 2)
- HBB (hemoglobin subunit beta)
- HCAR3 (hydroxycarboxylic acid receptor 3)
- LIMCH1 (LIM and calponin homology domains 1)
- LRP8 (LDL receptor related protein 8)
- MAL (mal, T cell differentiation protein (MAL blood group))
- NOLC1 (nucleolar and coiled-body phosphoprotein 1)
- NTRK2 (neurotrophic receptor tyrosine kinase 2)
- ORM1 (orosomucoid 1)
- P2RX5 (purinergic receptor P2X 5)
- PIK3C2B (phosphatidylinositol-4-phosphate 3-kinase catalytic subunit type 2 beta)
- RGS4 (regulator of G protein signaling 4)
- S100A8 (S100 calcium binding protein A8)
- S100P (S100 calcium binding protein P)
- SERPINA1 (serpin family A member 1)
- SHC1 (SHC adaptor protein 1)
- SLC2A3 (solute carrier family 2 member 3)
- SPRY2 (sprouty RTK signaling antagonist 2)
- TIMP1 (TIMP metallopeptidase inhibitor 1)
